Organism: Homo sapiens
Source: Harmonizome dataset Carcinogenome Chemical Perturbation Carcinogenicity Signatures
Set type: small molecule perturbation
Association: gene-small molecule perturbation associations by differential expression of gene following small molecule perturbation
Measurement: gene expression by L1000 assay

Increased expression (1000):
AXIN1, BZW2, TATDN2, PPARG, ABCC5, ADRB2, HEBP1, GFOD1, INPP4B, SYNE2, EAPP, LCN2, ABHD4, BCL7B, SLC37A4, EVL, DNM1, TGFB3, SAMD4B, TEX10, IKZF4, C2CD2, PSMB8, TLE6, MAP7,
ACBD4, MAMLD1, SNX7, ST3GAL5, PRMT8, PPIC, AMN, CNGA1, MCOLN1, HERC6, CACNG1, ZBTB7B, FSTL4, CYP2C19, PLA2G2E, TRPM6, P4HTM, ROS1, HHLA1, DCAF11, COQ8B, SGCA, YIF1B, RGL4, ARR3,
PDE6A, QPCTL, PCDHB11, CEACAM4, CCDC57, TFDP3, CHRNA6, TLR3, DOC2B, TSPYL2, PTCRA, CYTH4, CACNG3, DDR1, SCTR, NR3C1, KCNAB3, CCDC9, GPR162, IL19, PDZD7, GSTA3, NEURL1, EVC, CTF1,
COPS7A, CDX4, IKBKE, CHRNA10, POU3F3, AMHR2, STIMATE, OVOL3, BMP3, MAPK4, FOXN1, TSPO2, MTNR1B, CEND1, ZNF428, KRTAP5-3, PRKCG, DEFB126, DYRK1B, SLC6A5, NPFFR1, NPPA, HOXA3, SLC5A5, HOXA10,
LOC100652777, RCVRN, NKX2-8, CHRND, GUCA1B, SFTPB, CACNA1E, RBKS, TRMO, CASP2, FPGS, UNC93B1, IGFALS, ZNF446, WNT10B, MCUR1, AFF3, SNAI1, UCP3, OGFOD2, CACNA1F, HLA-DOA, MS4A2, CAMK1G, NFKB2,
TCF15, ZCWPW1, PRKCE, SDK2, LRRC3, ROM1, DNAH2, FAM90A1, PLEKHG5, LMTK2, KLF15, KCNA2, TRPC7, CCDC82, CBL, TANC2, CAMK2B, FAM246A, NIPAL2, CCL2, NHERF4, MYOD1, SCN4A, SLC12A9, ADGRG1,
COL19A1, GRIK4, AGBL2, ZBTB44, HTR3B, ACADS, SYT1, BACE2, BTNL3, ASB4, OPRL1, LOC102725023, DLX6, WDR25, ONECUT1, SLC66A3, NHLH1, DTX3, KCNC4, OR5I1, IL12A, ZIC4, SPON1, CRX, EHBP1L1,
FOXD3, MAPK8IP3, TAS2R13, PITPNM3, RPA3, SGCB, GSTA1, CYCS, KCNQ4, GPR87, RORC, GRIN2A, RGS7, SLC6A7, ANGPT4, MYOG, EPHB2, FAM110D, FOXH1, NPHP1, AIFM2, GIPR, RAX, LOC124906280, GRIP2,
DCUN1D4, APBA1, IRS4, NEU2, HMX1, NXPH3, ZNF235, KCNA10, GJB4, RAB3A, OSGEPL1, COL4A1, PRDM11, CATSPERH, CARD14, DYNLT3, ABCA4, RBFOX1, PRICKLE3, HAO2, GJA5, HLCS, SYN1, MLLT11, ARSF,
TTC21B, GDF2, ETV1, HPCA, ATP2B3, FOXE3, HFE, GPR27, CENPO, HEYL, SMPD3, BRSK2, SCGB1A1, XDH, GNAT2, CBR3, DRD1, PRLH, CYP2C18, MMP17, KCNH4, ULK1, PRDM12, GALR3, DAGLA,
ADAM20, CNPY3-GNMT, TNS4, PTPRN2, PDCD1, RAB40C, LMX1B, FANCC, SCT, IRAK4, SEMA6B, TRHR, GABRD, RIC8B, PRDM8, DEF6, BICRA, JADE2, DGKG, ADTRP, GALNT8, KANSL3, CABP5, BSN, ADAM30,
TEF, DRD5, CORT, TOM1L2, GNRH2, LUZP4, ADAMTS8, GJA8, NPY4R2, GRM5, DYRK3, CNTN1, SCN1B, DDX54, CFAP410, FAM53B, ATP1A3, SHBG, PRRG3, CPLX2, CPLANE2, SPINT4, SRY, MN1, MPIG6B,
USP19, MAP3K13, SLC10A1, PRH1-TAS2R14, IQSEC3, SCNN1D, LGALS13, EVX1, TLX1, RFX3, CRYGA, NRXN1, DPF1, INO80D, CFAP74, SOX21, GRM8, ASIC2, HNF1B, ADAMTS7, APBB3, MAFK, ARHGAP24, ETV3, IL9,
ATXN7L1, NR1H2, TSC22D3, B4GALNT1, OR2B6, BORCS6, DNAAF3, KCND1, OR2S2, GPT, ZNF592, CCDC177, HCN4, CLDN6, CELA3B, PRAMEF26, RUSC2, HNF4G, RARG, AKAP5, ELL, MMP23B, SCN10A, BTK, EDA2R,
MYO16, SIRT3, CAPN1, IL25, NHERF2, POU6F2, SLC9A3, SYNPO2, DKKL1, CRYBA4, PYGM, NOVA2, SLC24A4, FBXO41, REL, CIBAR1, ANO3, ASIC4, KLHL21, GRM6, PIGR, SEMA6C, HTR6, CACNA1B, PLEKHH3,
GLI1, PNMA3, TMEM212, CPEB3, GHR, DTNB, PARD6B, RANBP17, ZNF639, S1PR2, SLC6A13, PROP1, HTR1A, RECQL5, OR10J1, SPTBN5, SCN2A, FFAR2, SH3BP1, SPATA31A3, HOXA11, GPR31, DGKB, HOXC5, NFATC1,
DLEC1, REM1, OLIG2, CARMIL1, SH3BP5, NOTCH1, WNT3, GBA3, CACNG2, GABRR2, TPSAB1, SETD1B, KIF26B, TRPV5, DGKQ, PIH1D1, GRIN2B, ADGB, BMP15, TRIM11, SIGLEC8, LILRA4, EFNA2, SCRN3, HS6ST1,
TACR2, OXCT2, COLQ, LMTK1, ZNF154, BAD, CCL1, CRYBB3, DRP2, TREH, CYP2A13, ZNF688, ADAMTS13, NXPH4, KRTAP2-3, GPR6, TPSD1, ANKMY1, DIO3, TEX13B, PCDHGA9, TBC1D17, TBX4, SEMA7A, HPSE,
HOXC8, SPSB3, ENGASE, SAP25, KDM6B, SH2D3C, HPCAL4, BEST2, TFCP2L1, SLC26A1, DNAAF8, KMT2D, PCDHGB5, POU6F1, FUZ, SIK3, CCDC40, SLC5A2, LY6G5C, TBX21, CHRNB2, TIMM17B, ATP1B4, CRYBB1, CCL24,
KIF5A, ADAM11, A4GNT, CNTFR, SLC22A1, IL13, SLC30A3, HDAC5, TM9SF3, ASH1L, TMEM223, CELF3, ARK2N, GNAT1, HTR7, GPR12, FFAR3, RNF122, TMLHE, GPRIN1, GNAI1, AGRP, NECAB2, MSI1, INSRR,
DDO, PICK1, FOXL1, NPAP1, PAPOLB, FBXL8, P2RX1, FGF6, ST7L, PRB4, PPIL6, PHKG2, KCNJ10, SS18, BMP8B, TBX6, ANKRD37, DLK2, BTN3A1, LFNG, BRS3, PAX7, CCDC134, CD5L, MAGIX,
OR1A1, CYSLTR2, MEF2C, IL13RA1, GPR176, LOC102724428, NDUFAF5, RHCE, PRB3, POMT2, SSTR1, TMUB2, ADRA2C, FOXD2, SLITRK2, MXD4, ADGRD2, CRYGD, FCHO1, CDKL2, OR3A1, APOL5, SNAP25, NECTIN1, MED31,
B3GNT4, TMEM59L, GTF2IRD2B, CIITA, TRANK1, STRN, TRPC5, MPPED1, EPB41L4A, ING4, CYTH3, FUT5, GRIN2D, GJA9, RFX5, BCAN, FCN2, NLRP3, GPER1, GNG13, GSK3A, ARHGAP33, TGM5, KCNAB1, CT55,
STAT2, CABP2, PRSS50, GPR45, SCGN, SLC8B1, RDH16, WDR4, HAVCR1, SLC2A11, IL12RB1, OR2F1, GCNT4, ARHGAP4, PRAMEF13, ARHGEF1, CHRNA2, ICAM5, TP53TG5, SLC13A4, TASL, SCN2B, GLP1R, BMP10, CCNP,
VENTX, RNASEL, LINC02210-CRHR1, ZNF221, FGFR2, PHTF2, DNAH3, PCDHA9, TREML2, AGAP2, CPNE6, DLX4, POU2F2, CFAP46, KLF8, ZER1, PTPRT, G6PC2, CCDC71, CREG1, KRT37, ATF7IP2, OR10H3, CHRNE, PGGHG,
AIRE, SHC3, STAB2, SHH, PTPRN, NRL, FAABTP, ZNF343, RUNX2, H4C7, SENP2, HIC1, CTRL, CYP4F12, FGF16, KNL1, SIRT4, ARMC7, CDH20, HAND2, NECTIN4, KCNQ3, GPR137, DLX2, MED25,
ZBP1, TEX13A, TMEM8B, IRGC, NR4A1, OXT, TCAP, ACAD10, OR3A2, ENTHD1, PTTG2, HHLA2, CACNG4, GOLIM4, AIPL1, EHMT1, RASGRF1, OR2H1, OSBP2, OCM2, IFT74, ASIC1, SP4, TTC22, GJC2,
GRM7, ANKS1B, UGT8, IL26, CDK5R2, MAGEC1, NEU3, GRAPL, LGI2, TCP10L, DOT1L, BICDL1, S1PR5, SLC9A5, GAD2, GPR173, ADCY10, SSTR2, RFC5, CBX7, PCSK6, HTR5A, MOGAT3, KCNJ9, RTEL1,
MAP3K10, RAB40A, LCT, LPO, FBXL18, ARVCF, NKX2-5, HIP1, KLK14, CACNA1C, PCDHGA11, FUT7, OR7C2, CLBA1, ARID4B, MEF2B, GSC2, OR10H2, CA10, NOX5, IQSEC2, DRD4, GUCY2F, XCR1, SIGLEC1,
ALPL, MED9, CCDC121, EMX1, HLA-DOB, ZNF646, CAMKMT, RGS9BP, NMNAT2, BTN1A1, OR10C1, DDX51, MADCAM1, PDGFB, FCRLB, ADAM28, JCHAIN, DOK3, PRB2, ERN2, RBPJL, SLC34A2, CYP46A1, CALCRL, NEUROG3,
USP5, S100G, AANAT, FOXO3, CHRM5, SACK1E, NOX3, CACNA1A, PRDM9, U2AF2, EMD, JPH3, HOXC13, SYTL3, ZNF671, MAPK11, SPTB, SSX5, SLC7A4, TRIM10, ACTL6B, DSCAM, TAS2R7, ETV6, GCGR,
ADGRB1, MCHR1, HTR1B, VWA7, FOXJ3, TMEM94, S100A5, SEC31B, SEC61A2, DRC8, GALR2, ZBTB7C, CHIA, PHF13, OSBPL7, ATF7IP, KIR3DL3, LTK, NSG2, IL11, PAX1, PLA2G1B, RGS14, ANKRD2, B3GALT5,
UGT2B17, MAPRE3, GNAT3, CELA3A, SLC39A2, KIR2DL5A, NAA11, GRM2, SLC52A1, SLC36A1, FBXO24, HSF4, GLRA1, LILRB1, CACNB1, RNASE12, KLRC1, NCR1, TRIM2, ZBTB35, ZNF358, TAF1, COL14A1, PHEX, CAVIN2,
BCO1, MNX1, TBR1, RNF44, KCNIP2, TEX11, POM121, IQCC, CRB1, SYTL2, CNTNAP1, NCDN, OR2F2, PTMS, CCR8, DCAF15, RPGR, PLAAT2, GRK1, GABRA3, FRMPD4, GML, HS3ST3B1, CRHR2, HID1,
ADAMTSL4, LIM2, TTLL3, SOX2, SYDE1, PTPRZ1, DMWD, PYCR3, TSHZ2, WNT2, FOXC2, TAS2R4, ALKBH4, ARL4D, PAWR, ST8SIA5, ERO1B, PHF24, APBB1, RHBDD3, MYH13, FABP2, OPN1MW3, PTK2B, PGP,
CWC25, PRAMEF10, JAK2, RFX1, ADM2, IFT22, SLC22A14, THRB, HOXA4, ERN1, GPX5, LHX6, GHSR, SLC12A5, GSTZ1, TAB1, CCR3, CHRM4, PTCD2, MTM1, CLDN9, ADAMTSL2, SERPINB8, SPATA6L, CSDC2,
UGT2B15, DRD3, OR2J3, OMP, DENND4A, GNPTAB, LBX1, PAF1, ALOXE3, CYP26A1, EPX, ERC1, ADRA1A, ELOA2, CLSTN3, RAB36, NEUROD6, VRTN, HRH3, GJA3, HGFAC, P2RX3, GABRQ, RASA4, PSD4,
CEBPE, CRTC1, CLDN14, INPP5K, EDDM3B, PCDHB1, CRYGB, OR11A1, CRELD2, ONECUT2, RASA4B, PITX3, ZNF384, EMC10, FBXW10B, CACFD1, IFNW1, FASLG, LOC128966570, VAV2, TNK1, IL5RA, BRF1, GNG3, OPCML,
DOC2A, PNLIPRP1, PID1, NCAPH2, SLC34A1, RABEP2, LIN7B, GAD1, DNAH6, GRB10, GRIK5, LPA, ZBTB5, NANOS1, ADAM22, CACNB4, NCOR2, TRPM2, NOL10, AMELY, IL36A, DOCK5, LLGL1, BAIAP3, ATP8B3,
GFRA4, MSTN, ADAMTS12, SPATA31C1, NMUR1, TREX2, CXCR1, HES2, P2RX6, IL10, AKAP7, MRNIP, TMEM209, FOXB1, GPR68, PCDHB12, BMP8A, TLR6, NEUROD2, C2CD2L, MYO9B, TPSG1, GLRA2, GSDMD, FRMPD1

Decreased expression (782):
PCNA, GTPBP8, RPIA, PPP2R3C, DHRS7, DPH2, CASP3, GNAS, FDFT1, CCNB1, TM9SF2, IARS2, DNM1L, CCDC86, TRAP1, CRYZ, MVP, RABL3, LGMN, LSM6, HSD17B10, PRKCD, TIMM9, BLMH, GOLT1B,
SACM1L, LPGAT1, HEATR1, CHMP4B, POGK, MRTO4, NCK2, PLOD1, UGDH, TMEM109, PCBD1, ABL1, FAT1, CDKN1B, TSEN2, IDH1, NLRP2B, BUB1B, TOMM34, CLPX, VTA1, RNASE7, TOMM6, NUP85, CTNND1,
KLHDC2, IFRD2, ACOT9, SLC35B1, POLE2, CMC2, ARFIP2, KARS1, TTC4, PSMB10, PGM1, ITGAE, SF3A3, ITFG1, RPN1, CTNNBL1, ISOC1, DECR1, CIAO2B, ZDHHC6, FASTKD5, CDC20, LAP3, IPO5, VAT1,
ABCE1, ERAL1, HYOU1, PSMG1, PSME2, AKR7A2, SRMS, SAE1, PRCP, ABCF3, GLOD4, TUBB6, SMC3, TKT, CTSA, MTX1, SLC5A6, MRPS10, DUSP6, COPG1, SPCS1, MRPS16, RTRAF, NDUFAF3, DERL2,
GTF2E2, LYRM4, GLT8D1, HMG20B, PLOD3, GLRX, POLR2G, CCT5, CLNS1A, LDHD, BLCAP, YIF1A, CTSL, HSPA5, SUCLA2, SAMM50, MELK, PHGDH, TOP2A, ALG8, DNMT1, SEMA3B, RPN2, PCK2, GBE1,
CAPZB, TWF2, DNAJA3, ASCC3, CAMK2N1, TCEAL4, GINS1, ESF1, NUP62, POLR1A, PSMB6, PEPD, RPS6KA1, ATF6, UCHL3, TBC1D4, TRIB3, COA4, SSRP1, MYC, HIF1A, GTF2A2, GNL3, EMC8, ADSL,
BET1, SQSTM1, RTCB, GTF2E1, MTHFD2, POMP, ELAC2, MED4, PPP1CA, UTP18, NME1, ANAPC1, POLR3D, MEA1, SRPRB, CPSF4, NAE1, NES, TERF2IP, CKS1B, MED28, NIT1, MTFR1, MPHOSPH6, TUBG1,
SLC35A1, GOLGA4, AHCY, CDK4, STAMBP, NQO2, EXOSC8, AURKA, TES, TSPAN4, GFUS, ETFB, FABP5, PEG10, COG7, RPS4Y1, GDF15, PPM1H, EDF1, NELFE, NELFCD, ZW10, HACD3, SNX6, CNDP2,
MSMO1, SEC61G, EXT2, PABPC1, PRKDC, NUP205, ESYT1, SKIC2, TRIM13, ANKRD27, NAT10, PPA1, COPS4, SLC7A5, NXT1, UQCRQ, NARS2, CYB5R3, ICE1, CLPP, AP3M2, EXOSC10, IGF2BP2, TMEM126B, TFG,
YME1L1, PDF, CSE1L, PAK1IP1, POGLUT1, PMPCA, ATMIN, TMA7, OGFOD1, RTN3, PLOD2, SMNDC1, THAP11, VPS4A, HSBP1, CNOT7, GFPT1, AK4, RDH11, ZWINT, SUMF2, MRPS15, C1QBP, SCML2, EIF3CL,
DUSP11, SEC16A, CTCF, MRPS27, ATP1B1, NUDT15, CCT6A, THOC7, SF3B2, RBM6, CASC3, CTSD, USP4, CTDNEP1, DEK, DYNC1I2, MRPL58, ETFA, TPX2, CFDP1, COG4, PSMF1, PUF60, FUT1, TNFRSF21,
XRCC6, ZWILCH, MRPS2, PFAS, PSMD2, PRPSAP1, NISCH, LARS2, TMED1, MCM3, KIF2C, ACADVL, URI1, ZNF274, PSMA1, RNF114, BTBD3, FIRRM, TMEM258, TRIP4, LAMTOR5, PSMB7, FTH1, HSPA9, PLCB3,
STMN1, CTTN, KIF2A, PSMD14, CCNB2, UBE2V2, PTBP1, MYBL2, EEF1E1, NVL, CCT3, UBA2, TRAPPC3, EIF2B2, MRPS17, NUTF2, USP1, BYSL, CAP1, ADO, ADAM9, MLEC, USP39, NCK1, NDUFS8,
RPS27L, RAB5IF, TMEM208, LSR, PA2G4, TMEM39A, PAFAH1B3, TRIB1, PPP1R8, GAA, IST1, ENOPH1, GNAI2, FAM20B, NT5DC2, GATB, ARL6IP5, HDAC2, CARM1, FNBP1L, INSIG2, LBR, CLTC, RAP1GAP, MTHFD1,
LOC124907782, NSG1, LYPLA1-TCEA1, SDHB, DONSON, HNRNPDL, RPS11, TFPT, SPATS2, UXS1, PDHB, MYDGF, PSMD6, BNIP3, DCPS, ACSL3, APEH, SEC61A1, PGAM4, MRPL16, TXLNA, IER3, PRELID3B, PSMD8, LYPLA1,
EMC7, SUCLG2, RPS10, TRMT112, GNPDA1, VAV3, YARS1, DCP1A, MAK16, YTHDF3, CDCA8, TBCB, APPL1, LAMTOR2, MNAT1, EIF3I, TRIP12, PSMA3, MANF, NDUFC2, MRPL3, ASAH1, PCCB, WDR83OS, SLC25A32,
RIC8A, PPT1, CDK2AP2, LONP1, CEPT1, KEAP1, NDUFS1, TMEM147, MRPS35, STX8, MAIP1, DDX19A, JUN, ASAP2, ADAM10, TBPL1, NOL7, BRD7, ITGAV, STX4, MTREX, ATIC, EPB41L2, LSM7, NEK4,
MRPS7, CALR, BST2, PHKB, MRPL9, SEC13, RBM12, S100A9, IFNGR1, IMP4, NUDC, SNRPD3, SEC23B, MAPK13, TMX2, SETMAR, SHMT2, DDOST, RRP15, GLRX2, UAP1, FNTA, CHCHD2, MTRR, CUL1,
TMEM184B, LRRC47, RANGRF, CAND2, NETO2, DFFA, AHNAK2, PPP2R5A, ATP1A4, CARS2, WDR3, ECHS1, NOP10, LDHA, COPB1, UQCR10, IFT52, ZNF133, COMMD9, HMGCS1, DHX15, UCK2, DNAJC7, TIMM13, PPID,
P4HA1, NSA2, PLA2G15, ZFP36, CDK7, LOC127933115, GADD45GIP1, RPL27A, PLPBP, SNRPB2, TNIP1, GLG1, STUB1, PCID2, PPP3CB, LRPAP1, TUFM, MRPL46, IDH3B, MED8, P4HB, IFNGR2, DENND2D, HSPE1, TIMM22,
WASHC4, MYL9, TTI1, RHOG, SPCS2, PEG3, ZNF32, RALY, GALE, UBE2C, SLC2A6, MRM3, SYPL1, TOR1A, MTO1, ENTPD6, DDX56, SLC37A1, HNRNPF, MREG, ALG11, NOL9, NECAP2, FADD, CCDC90B,
TRIAP1, GABARAPL2, RBM28, SH3GLB1, DRAP1, PTTG1, HACD2, ZNF91, PECR, CHI3L2, PYGL, DUSP14, GSTO1, PTPN1, SS18L2, RHOC, MALT1, NDUFA13, GOT2, EIF2S2, MAGI1, STIP1, HSD17B12, DPF2, H2AZ1,
DTD1, COPS5, GPX4, LSM5, IBTK, B4GALT5, IMPDH2, RHOBTB1, KANSL1, WDR12, TPT1, LCMT1, SARS1, SLC75A1, PARK7, TALDO1, PRPF8, ANXA7, PEX10, ACY1, YARS2, CPNE3, SEC23A, PIGK, DEGS1,
RRP12, SH3BGRL3, PSMD7, USP14, EIF4EBP1, INTS6, ACOT8, HMGCL, CD151, PIGT, CLN5, PHLDA2, SNRPD2, CDA, AP2S1, PGM3, RFNG, SERPINH1, SOBP, MKRN2, HOOK2, CAPNS1, LAMP1, CTSC, CCT7,
KTN1, PPIE, NSFL1C, TIE1, CRNKL1, HIBCH, ANXA3, ALDH9A1, JMJD6, TGDS, RPL7A, DNAJA2, ARHGEF18, CYP27B1, B4GAT1, CAPZA1, ZMPSTE24, ZNF562, ARPC1B, SCCPDH, ALG9, MMS19, ERLIN1, MLPH, BECN1,
ITGB1BP1, TOMM70, CEBPG, RBMS1, HNRNPH2, ATP6V1G1, METTL1, GCN1, RPL17-C18orf32, SLC39A14, MRPL17, MID1IP1, TMSB15B, GET1, MCM4, HINT1, COPB2, TRAPPC12, GALNT15, SPG21, ELP5, SOAT2, LOC102723713, VDAC1, FBXO7,
TXNRD1, SEC11A, ITGB5, TARS1, TEX30, TUBA1C, ELMO2, FGG, COPZ1, FHL2, GRK3, VAMP3, AGMAT, AP1G1, RPS20, KHDC4, SMPD4, EEF2, PSRC1, NCAPD2, SMARCD2, TJP1, WTAP, PLIN2, GRPEL1,
RPP25, PHOSPHO2-KLHL23, ATF3, AHCYL1, H1-0, RPL19, CD3D, BNC2, MAP3K4, ZNF593, RPS17, GTPBP6, COTL1, MAP4K4, RPS4X, GNG10, ACTG1, SMARCAL1, XRCC5, SNX5, SRSF11, ZNF432, FAM50A, MPST, NACA,
DNAJB1, MKKS, TUBA1B, FXYD5, EIF1AY, COA3, ZDHHC7, MRPL11, SERBP1, EIF2D, CHCHD3, PDZK1, ARMC8, ELAVL1, BEX4, MYL6B, APIP, SNRPC, EIF3G, MICU2, NUP98, GABRE, NUP107, VTI1B, MAGOHB,
HJURP, TAF11, GNG5, RBBP4, HARS1, PRDX5, CERS2, NIPSNAP1, CEP63, CASP7, SNRNP25, NUP155, SAMSN1, PLAT, STAU1, NUCKS1, RPL30, QARS1, DUS1L, ITM2B, ARFGAP3, EIF6, RPS3A, UBL5, IGLL1,
PNRC2, TAX1BP3, CCNA2, GOLGA7, DSG2, CTSB, HTATSF1, PDSS2, ARPC5, TNPO1, AVEN, PANK2, KRT8, TMEM230, SPRY4, BCS1L, ARMCX6, MZT2A, CMTR1, ZBED1, DHX35, IMMT, PSMD3, DNAJC5, AK6,
ATOX1, HS2ST1, PTCD3, UQCRFS1, CTNNB1, ZNF43, RPL38

Gene list: CRCGN009_HEPG2_24H:L03
aspirin 9.95 um perturbation at 24 h in HEPG2 (Carcinogenome)
